Organism: Homo sapiens
Source: Harmonizome dataset Tahoe Therapeutics Tahoe 100M Perturbation Atlas
Set type: drug perturbation
Association: gene-drug perturbation associations by differential expression of gene following drug perturbation
Measurement: gene expression by RNA-seq

Increased expression (100):
FN1 PDE3A PTPRM ZC3HAV1 MAP4K4 SPAG9 HSP90AA1 WARS1 GBE1 MDM2 HNRNPU KDM6A NALF1 TPM3 AUTS2 CTSL KMT2E UNC5D MAML3 KMT2C TTC28 DENND1A PCBP2 MACF1 SOX6
GRB10 DNAJC5 PTPN12 RBPJ FAM13A ESYT2 RYR2 B4GALT5 SRPK2 CTBP2 CAMTA1 EEF1A1 ZFAND3 AKAP12 MSN PLEKHA5 SOD2 NCKAP1 AGAP1 RUNX1 ASCC3 NUP58 BBX EEF2 CANX
ITGA2 MXI1 ANKRD11 NBEAL1 PTK2 CTNNA1 PRELID2 FSTL4 RPL3 RAD51B CPNE8 MGAT5 ZNF292 TNIP1 UBA6 NEDD4L DDX60 EIF5 MARK3 BNIP3L ENO1 SFTPA2 SLK NCKAP5 ABTB2
PCDH9 FLNA USP3 TMEM178B MTR MYO1B CADM2 QKI KDM7A POLR2A XYLT1 RSAD2 PIAS2 BTAF1 FNIP1 ECPAS RCOR1 DNER APP HIVEP2 NOCT IFIT3 DTNA NPEPPS YWHAZ

Decreased expression (100):
GAPDH GDA CDH11 CD55 KYNU EFNA5 PDLIM5 ASPH CYP1B1 MYOF NPAS2 PSD3 DST PDE10A PM20D1 RASSF8 SAMD4A COL5A2 SRGAP1 TFPI2 FTL NEK7 SLC7A11 VCL SPOCK1
CXCL8 ABL2 SLC7A2 PDE4D TM4SF1 TMSB10 CTSC ELL2 COL4A5 NRCAM NCOA7 P3H2 LIMCH1 DOCK4 RPL12 TBC1D8 NT5C2 TRIO RPLP1 LDHA SMYD3 EPB41L3 EIF1 DCBLD2 SLC38A2
TFPI BASP1 TGFBI PCBP3 ENAH TGFBR1 PITPNC1 RTN1 WWTR1 PHLDB2 RPL26 LOC112694756 OSMR NTN4 INHBA CD109 SH3KBP1 RPLP0 HSP90B1 SEMA3A AGTPBP1 EXT1 MT2A PRKN RPS12
RPL23 FNDC3B ATP2B1 BMERB1 RGS2 ZEB2 RPL31 RPL19 PALLD RPL37A CSGALNACT1 CDK6 RPS24 BCAR3 RPS3 TPT1 SLC25A5 RPS4X ATAD1 EPHA4 STC1 CRIM1 MFF TMX4 GRAMD1B

Gene list: Docetaxel (Trihydrate)_NCI-H460
Docetaxel (Trihydrate) perturbation in NCI-H460 cell line (Tahoe Therapeutics)
